Gene set: LJP006 SKBR3 24H-torin-1-3.33
Species: Homo sapiens
Database: Enrichr library LINCS L1000 Chem Pert
Set type: genes differentially expressed after treatment with a drug or compound
Resource: https://clue.io/

Up-regulated or higher (137):
PLIN2, GRB10, PRKCH, LAMP2, IFI16, CDC42BPA, KLHL24, CANT1, SLC35A3, RSL1D1, GCC2, PTX3, HTATIP2, PPBP, MAN2A1, AGR2, MAFF, DUSP5, NMRK1, PLEKHA5, CCNB1IP1, CCNG2, SNX2, NRIP1, DSG2,
SYT17, TOMM20, ACP5, SCRN1, ELF3, CLDN4, LGALS8, SAT1, CLPX, SYF2, KLHDC2, DEPTOR, IER3, CTBP2, IFI27, IGBP1, POLR1D, EIF4B, ZNF217, CD55, GALNT7, GPR37, CDK7, USP3, RIOK3,
CDIPT, UTP14A, CIRBP, RAP1GAP, TMSB15A, PF4, TRIM2, PLAAT3, ARHGAP29, HNRNPA1, CDK5RAP3, MLPH, TIPARP, MVP, NDRG1, ADGRG6, NCK2, CYTH1, LIMS1, VEGFA, MAP7, RCBTB2, SLC38A2, IDS, QARS,
TFPI, FOLH1, S100P, KDM3A, RPL36, H2AC6, POLD4, ACSM3, FOXO3, GDF15, GULP1, GOLGB1, LRRC1, STC1, TAOK3, GPR137B, SERPINB1, DUSP4, NPC1, VPS28, CAMK2N1, H1-0, HBP1, DAPK1, AMIGO2,
SPTLC2, PTPN12, EIF3D, FXR1, RND3, CEACAM6, PDLIM5, SPON2, PBXIP1, RGS3, CDC25B, MTUS1, CDKN1B, CDK19, CEACAM5, GLRX, ZNF277, PPFIBP2, EFNA1, RAB9A, CTSL, RGS10, MYO6, TXNIP, LXN,
HES1, CAMLG, MGLL, JUP, CST1, SNHG32, LCN2, TOM1L1, PRSS8, TIMP2, ABCG1, MXI1

Down-regulated or lower (123):
ABAT, ABCD3, ACSL3, ADH1B, AGT, AKR1C1, AKR1C2, AKR1C3, ATAD2, ATP6V0E2, BAG2, BIRC5, C1QBP, C3, C7, CAD, CAVIN1, CCL19, CCNA2, CDC25A, CDC6, CDC7, CDK1, CDK2AP1, CDKN2A,
CDKN2C, CDKN3, CHRDL1, CKB, CKS2, CPE, CTPS1, CXCL10, CXCL13, CXCL9, CYCS, CYP1B1, DCK, DHCR24, DHCR7, DONSON, DTL, FASN, FEN1, FGFR3, FGG, FRZB, GINS2, GNAS, GZMK,
HACD3, HIGD1A, HLA-DQA1, HMGCS2, HNRNPAB, HP, HSPA1A, HSPE1, HSPH1, ICMT, ID1, IGHM, IGKC, IGKV4-1, IGL, IGLV3-19, ITM2A, JCHAIN, KPNA2, KRT14, KRT17, KRT5, KRT6B, LTB, MARS1,
MCM4, MPZL1, MTCH2, MYBL2, MYCBP, NAT1, NCAPD3, NME1, PARP2, PBK, PCCB, PCNA, PDZK1, PEG10, PGAM1, PIK3R1, POSTN, POU2AF1, PPIC, PPIF, PRKCB, PRPS1, PTGDS, REEP1, RRM2,
S100A2, SCD, SDF2L1, SERPINA1, SERPINF1, SLC5A6, SLC7A5, SLIT2, SLPI, SNRNP25, SORBS1, SPIB, SRM, SUB1, TCL1A, TRAPPC3, TSPAN8, TUBA4A, TUBG1, TYMS, UBE2S, YWHAE, ZWINT
